# NHERF2

Organism: Homo sapiens
Source: CM4AI KOLF21J CRISPRi Gene Perturbation Atlas, Harmonizome

Up-regulated genes (220):
A1CF, A3GALT2, AARSD1, ADAM29, ADAMTSL5, AGGF1, AGTR1, AKAIN1, ALOXE3, ALX4, AMOTL1, ANXA2, ANXA8, APOLTP, AQP6, ARHGEF5, ARMH2, ART1, ARX, ASB17, ATOH1, ATOH7, ATP6V1B2, AXDND1, BAHCC1,
BARHL1, BPNT2, BTC, C11orf16, C20orf202, CARD18, CCNO, CD244, CD28, CD34, CD8B, CDRT15L2, CERCAM, CFI, CIB3, CIMAP1C, CIMIP7, CLDN2, CLEC19A, CLIC5, CLRN2, CNDP1, COXFA4L2, CPA4, CPSF4L,
CRYBA1, CTDSPL, CTSF, CTXND1, CXorf65, CYLC1, CYP17A1, CYP2E1, DAO, DBH, DCUN1D3, DGAT2L6, DHRS9, DIRAS3, DKK1, DLK1, DUOX2, ECM2, EPPIN, ERFE, EVPL, FBXL17, FEZF2, FFAR4, FNDC3A,
FRMD7, FYTTD1, GAGE10, GAL3ST2, GAS2L2, GAS6, GFI1B, GK3, GLYATL1B, GNAT3, GPR151, GRIN1, H1-6, H2AP, HAPLN2, HES7, HLA-DQA1, HNF1A, HNRNPUL1, HNRNPUL2, HSD17B13, IL33, IL40, IMPG1, ISL1,
ISLR2, ISM2, ITGB7, KCNA7, KCNIP2, KCTD11, KRT16, LDHC, LOC114841035, LONRF3, LRRC52, LRRC73, LRRIQ4, LY6G6D, MAEL, MCM7, MEIKIN, MGAM2, MS4A10, MSMP, MT3, MYOG, NFAM1, NKX6-2, NOXO1,
NPHS2, NR2F1, NWD1, OIT3, OLFML2B, OPRK1, OR13C4, OR13H1, OR1L6, OR2A25, OR5A1, PADI3, PAM16, PARL, PCDHGB4, PEAR1, PKD2L2, PLPP4, PNMA6F, POLD1, POTEE, POU3F2, PRKCG, PRM1, PRRC2B,
PTCRA, QRFP, RAB41, RBBP8NL, RD3, REC8, RHOXF2B, RIMBP2, RNASE9, RNF113B, RP1, RRAS, RTN4R, S100A5, SBK3, SCGB3A1, SERPINB8, SGCD, SGCG, SH3RF2, SIGLEC5, SIX2, SKIC3, SLC10A2, SLC19A3,
SLC22A11, SLC25A12, SNX18, SPACA3, SPCS1, SPON1, SPRR2A, SSX1, ST3GAL5, STK35, STOML3, SUMO2, SV2B, TAS2R46, TBC1D26, TBPL2, TCAP, TESPA1, TEX38, TLE7, TLR7, TMEM121, TMPRSS11F, TNIP3, TNNI2,
TOMM20L, TPPP, TRIM15, TRIM3, TSPAN19, TTC22, TTC24, TUBA3E, TYR, UNC45B, WDR59, WFDC11, WNT11, XCL1, ZACN, ZC3H12D, ZNF221, ZNF503, ZNF843, ZNF98
